Gene list: GSE132369,GSE132371 1 V 0 CCCP HUMAN
Species: Homo sapiens
Database: Enrichr library RummaGEO DrugPerturbations 2025
Study: GSE132369, GSE132371
Set type: genes differentially expressed after treatment with a drug or compound
Resource: https://rummageo.com/

Up-regulated or higher (1473):
LONP1, MAMDC2, KIAA1614, KARS1, ACBD6, TM6SF1, IL3RA, ANKRD28, XIAP, IFRD1, FLRT1, GTF2A2, API5, SENP2, CYP4V2, CNBP, PPA2, MOSPD2, SLC25A38, BGN, ECHDC1, RAD23A, XPOT, HAX1, PRKCA,
NR2C2, LOC102724560, GHITM, SMIM19, TAF6, TMEM140, CNNM2, AMZ2, RNF146, ATF6, ZNF329, KCTD16, EIF4G2, MTNAP1, MUTYH, VPS26A, SLC7A1, GFPT1, NCOA2, BCLAF3, STOM, GPER1, TMEM230, SLTM, TXN2,
VAPB, RNF6, SNAPC1, CLTCL1, IQSEC1, SLC31A1, PCMTD1, CEBPG, QRSL1, SBF1, BAG2, FLYWCH1, POLR2G, ARSK, CITED2, FYRD1, TEAD1, NKAP, PRNP, PRKN, PARP6, QNG1, CDKN1B, KMT5A, ITGA8,
LATS1, CCDC171, PPTC7, NCDN, PITPNM2, EYA4, CALM2, SLC3A2, SEH1L, PAPSS2, SLC40A1, DZIP3, SIPA1L2, VPS54, LRP12, BEX2, PSMA3, ABL1, ZNF397, MRPS30, RNF135, SIRT1, VGLL4, IPO11, ZMIZ1,
ZDHHC11, LPGAT1, NTN4, UBE2H, RMND5A, GFRA1, HDDC2, MDM2, CC2D2A, PLEKHA1, CLASP1, OSBPL6, FZD7, TCEAL9, HEATR1, ZFYVE9, ARL13B, ITGA1, IFT74, TP53BP2, GATA2, ATOH8, QRICH2, ISCU, HYCC1,
AHR, AIMP1, SART3, TNKS, JOSD1, ALDH1A3, TYSND1, STK38, ESYT2, ATRAID, SECISBP2, LYRM7, PROS1, FZD6, UBL4A, COX19, GCNT4, JDP2, ANGEL2, EFEMP1, CPSF6, BBIP1, PRPF19, ADAMTS5, TMEM109,
CYB5R5, GATA6, EIF4A2, CDC42EP3, ZBTB38, TIGD6, BAG5, ZNF358, APTX, SYBU, GPCPD1, CCDC14, GLT8D2, DIRAS1, PXK, RBM12B, METTL14, AJUBA, LARP1B, TCF21, MAFG, GZF1, FMR1, HSPA9, LNX1,
SKAP2, WASHC5, C2orf42, DCAF13, SHPRH, CCSER2, FERMT2, ZNF12, FLRT2, KLHL36, DCAF10, TMEM209, TMBIM6, PAMR1, BTBD9, BCLAF1, GMPS, EIF1B, CREG1, ULBP1, AFF3, CCPG1, ROCK2, LEPROTL1, LRRC37A3,
SUPV3L1, METTL8, RCAN1, SRXN1, PPARD, ZNF619, LRRFIP2, REXO2, POU6F1, SH2D4A, CDV3, KLF4, THYN1, NCOA7, PIGY, GULP1, CHKA, DHX8, TTC17, ALPK2, DAND5, HSBP1L1, KCMF1, VGLL3, CD55,
MPP3, SNAPC5, ZFP90, SCN9A, EPHA4, MCMBP, EIF1, DYRK3, SPATA7, RAB11FIP1, DNAJB4, PCNA, BAMBI, FST, MFF, DNAJA3, CHST3, DSCAM, CCNK, NGRN, EDNRA, STK24, HNRNPH3, ZBTB4, HSPA13,
CCDC91, PM20D2, MBNL1, OARD1, RTL9, SET, PTEN, IL31RA, YWHAB, PPP1R15A, GTPBP10, NHLRC1, FCF1, SND1, KLHL27, TIMM23, TRIM22, SLC4A4, COPG2, PAFAH2, INTS15, FGD4, MGST1, PRDX5, KSR1,
FOXN2, ID4, SEPSECS, LMO4, FAM204A, SLFN5, PIR, PSMA4, MAT2A, PSIP1, SIAH1, TAOK3, CUTC, HYOU1, ID2, ASB1, SCO1, ARL4D, ZNF367, NPC1, MAPK9, SPNS1, CSDE1, SLC25A21, BRPF3,
RERE, CFAP97, ZC3H11A, DUSP12, RFTN1, TOGARAM1, TMEM52B, H3-3B, FAM168B, PRR16, PHACTR4, MLXIP, ZNF496, PLCB1, CNTLN, IDH1, PHF14, RIOX2, IQCB1, CDK13, FASTKD2, SH3BGRL2, LCN9, ZNF618, RNF141,
SLC25A15, TP53, PRX, PLEKHM3, ACD, ERBIN, USP47, CUL4A, ATXN1L, FBXO42, C1QTNF5, ATPAF1, CBX4, SLC1A5, CSPP1, FBXL17, BAZ1B, ZHX2, GLS2, SMARCA5, G3BP2, SLAIN2, MATR3, RAP2C, IL1RAP,
LZTS2, LCA5, CMBL, RPE, LY96, LHFPL2, RRAD, FLOT1, EIF4G3, EIF2S2, NSMCE3, ZNF606, MAP3K2, SH3RF1, CEP120, PGGT1B, CEP290, NFATC3, CEP20, ERP29, MUSK, DLC1, NCK2, SLC7A5, KANK1,
POGZ, ZNF638, SGPL1, AGK, NUP88, SMIM13, SOCS4, PER3, IDS, PPIL6, BRIX1, HEBP1, EBAG9, MIA3, IRF1, EEF1E1, ZNF23, LEPROT, NALF1, KBTBD6, MTSS2, TMEM200C, PCDHGA10, METTL15, ZNF672,
NSMAF, TBC1D5, MEX3C, HDIP1, ANP32B, NUDT9, OLR1, CCDC68, DTWD2, CCAR1, PRMT3, RBM43, ZNF592, UBE2A, USP44, MTAP, LYPLAL1, ELF4, PCGF5, TSC22D1, SERTAD2, TOPORS, F2RL2, CHRM2, AIFM2,
CLIP1, WDR75, PFKFB2, ALDH1L2, ZNF696, CNOT10, NT5C2, ENTPD4, DPH5, SGK3, LNX2, RHBDD1, AKNA, FAM167A, DVL2, GALC, SLC29A4, MID1IP1, DMWD, SNTB1, MSANTD4, BEND6, ZBTB21, CAB39L, AP3M2,
TRIM44, ADNP, ZNF532, RFK, SLC41A1, CYFIP2, MFHAS1, RAVER2, COX7A2L, ADCY8, DCLK2, PKP4, PTPRG, CDK5RAP2, SEL1L3, ZC3H6, CHAC1, FBXW4, AGBL5, WDR11, SFTPA2, WDR12, JADE1, KAZN, AP4E1,
TMEM17, RBBP8, PHLDA1, ANTXR2, XPC, BNC1, RRM2B, NIBAN1, PGPEP1, ARHGEF2, ZKSCAN2, HACE1, GOSR1, RAB11FIP2, GPC1, ACTR10, TYW3, TATDN3, ROBO1, ARHGEF12, MMAB, ZFP91, EFNA5, L3HYPDH, FBN2,
DCAF17, RAB23, KIF5B, PPIL1, TLK1, STAM, UBTF, PHGDH, HSF1, CSNK2A2, PLEKHA2, NRF1, PIGK, HNRNPLL, DDX10, PTPN13, ERCC4, RPS6KA2, HNRNPA0, PHF10, RNF170, TES, PTCH1, DDX56, FKTN,
LTBP4, METAP1D, UBIAD1, AP1AR, RABGGTB, MPZL1, ZNF584, ZNF146, TNFRSF10B, AREG, DNAJC1, NR3C1, PMS2, SPIRE1, FAM217B, ZNF804A, TMEM79, RO60, KEAP1, VPS33A, SGCG, DHX36, PLEKHH2, RIMOC1, SPAG16,
NECAP1, RNF220, METTL4, CLIP4, PEA15, PROSER1, RFLNB, MKNK2, GTPBP2, CDYL, NNMT, SAR1B, JAK2, C22orf23, ZNF768, SOX12, ENAH, AARS1, ABHD5, RAB12, UPF3A, CSRNP2, ALCAM, LRRC47, PLRG1,
CRK, EIF2S3, SHMT2, ABCC1, MEGF9, LARS1, RHOBTB3, SYNE3, INTS7, ETF1, PDZD8, SNX19, SYNM, BDNF, IRAK4, POGLUT3, FBXO8, ERMARD, GLRX2, CMSS1, ZNF260, MBNL2, PDS5A, VPS4A, PELO,
KLF13, ALDH6A1, PHLDA3, COL15A1, FAM20B, PREPL, BRD4, PDGFRB, RTN4, PAWR, TMEM116, ABCE1, DSEL, HAPSTR1, SERPINA3, ABCG1, AADAT, ARHGAP26, TARS1, METRNL, KANSL1L, ABCB1, IGF2R, ZNF48, REV3L,
OSBPL11, FBXL5, HIPK3, PCBP2, FAM120A, ZNF773, RAPGEF2, ZNF140, JADE3, MRFAP1L1, GADD45A, SFXN4, KCTD18, RND3, ZHX1, CCNI, GPRASP1, GTF2IRD2B, WASL, SENP6, RPRD1A, AVPI1, INKA2, CSNK1A1, GARS1,
ASAH1, DEPP1, GEMIN6, BRD3, SLC12A6, ARMC9, SYMPK, ITPKA, CDK4, EXOSC1, MAP2K5, OCRL, LZTS3, DNAI4, RPS12, EXOSC6, ATXN1, PLPBP, DESI2, C5orf22, POLR2A, NOLC1, ALPK1, MMUT, HNRNPUL2,
LRIF1, ANK2, PTPRM, SOX6, RRP15, KCNMA1, SDC2, KCNF1, ARFGEF2, SLC9B2, TSLP, RRAGB, PSMG1, ZNF641, UBA2, CHCHD3, ZNF761, DGKI, TMEM38B, SRGAP1, GATAD1, COX18, ARHGAP28, HNRNPK, PCDHGA7,
TRIM4, TMEM268, RNF187, PHYH, PRKAB2, PCDH1, USP46, SRFBP1, PCBD2, NSD3, AZIN1, INTS8, TGFBRAP1, FGF13, SUPT16H, C8orf88, TLCD2, LTAP1, ATP6V1G1, SMARCA2, TMEM184C, OXNAD1, BLOC1S6, RRP1B, NCOA1,
TIGD5, PXDC1, C11orf58, ATP6V0A2, ZNF205, TMEM218, CHL1, YME1L1, CREBRF, SNRPN, MAPK6, BLOC1S5, VPS8, LDAF1, LIMA1, KLHDC7B, REPS1, PYROXD1, COLGALT2, PRRG1, ITPR1, ZXDC, VMA21, SPHK2, THAP2,
ZNF566, HABP4, VPS50, PLAGL2, TGFB2, ADO, ORC5, CEP57, NR1D2, ZNF22, NUB1, EAF1, ABHD4, MTREX, KLF9, NQO1, DAB2, ACVR1, TIGD2, CASP4, LURAP1L, SGCD, PPM1D, KLC3, KCNT2,
KDELR2, RNF41, ADM2, SYNJ2BP, KIF13B, CYTH3, ATF3, DDX46, PSPH, MKX, PRPH2, DCAF16, ZBTB48, ITPKC, TNRC6C, PPP1R8, POLR3E, YARS1, SPART, NUP133, SLC12A8, HS6ST1, ARHGAP23, NUMA1, WNT3,
RBM24, INHBE, LPAR1, CPSF2, RAPGEF1, WSB2, KIF27, PRIMPOL, SLC38A1, PCID2, RMND1, COMMD2, GRB10, RBMS3, MAZ, CNST, ZNF862, PHF2, BTF3L4, RCAN2, CHD1, FOXF2, TCAIM, RAB33A, MARCHF7,
CHCHD4, INTS14, RMI1, SARS1, DDR2, MITF, B3GALNT2, AAGAB, PPP1R2, MPC1, GNE, TNFRSF10D, AK8, NFX1, DDX52, ARIH2, ANKRD11, PBRM1, CTCF, SPRING1, H2AC6, STK32B, TERF1, EPS8, SEC22C,
RPS3A, ASB7, ZNF770, GCC1, RPLP0, STXBP5, SPMIP4, SMOC1, FAM13B, GPR63, PHF1, RUNX1T1, ZFAND5, RASGRF2, MLLT6, ANKRD40, WDR82, ARHGAP9, WARS1, USP8, SETDB2, PTP4A2, GABARAPL1, EXOC4, VLDLR,
DERL1, ZNF558, ERICH2, SSX2IP, HINT1, SLC35G2, EPHX1, TRAPPC11, ZMYND11, MAP9, GNAI1, MCAM, POGK, ZNF528, FYCO1, RTRAF, ANP32A, H4C15, MTIF2, LAMP3, AMIGO2, PCDH18, TAF3, ENOX2, SESN2,
PRPSAP2, IGF2, LAMB1, GLRB, ATXN2L, DDIT3, TSPYL5, ZFP62, ZBTB40, PLCB4, RAB4A, ZNF624, CLCN4, ZNF502, OCIAD1, SOS1, GPC6, DCAF11, RAB3GAP2, FRY, TNKS2, ZZZ3, IPO5, ALKBH3, CMKLR2,
PCDHGB6, CLCN3, CCDC174, C1orf198, ASDURF, IDE, PLPP3, VPS41, FNDC3A, RAB29, ATF5, DCLRE1A, H1-0, LACC1, METTL25B, PHF20L1, NCKAP5, SQSTM1, TDP2, SMG7, PARG, PTPRN, ZNF362, RBM15B, RCC1,
PCDHB16, NTPCR, GCLM, SENP3, SLC48A1, PRDM4, RBM18, UBE2D4, MTHFD2, SIK3, ZNF623, LHFPL6, OBI1, DPF2, PDCD2, FAM91A1, GOLM1, SRGAP2B, SMAD9, AASS, PTS, ZNF674, BLTP3A, REPIN1, PDE5A,
HMGN2, ARHGAP35, SALL1, CYREN, ZNF629, MFAP4, PRKAR2B, PDE4A, RANBP17, ZNF621, KLHL5, TIMM10B, GRIK5, TRIB3, MAP4K3, EFNB2, DUSP10, NSMCE2, RAB3IL1, PPP4R3B, ETV5, PDE1C, PATZ1, EPRS1, ALDH3B1,
TANC1, PAIP1, APOL6, TIGAR, SENP5, AGPS, CDK15, SEMA3B, LARP1, NEK4, UBLCP1, TLE4, TAX1BP1, METAP2, EDEM1, GOLT1A, SKI, LBR, ARL14EP, ECH1, ADGRA2, ATP6V1A, BORCS5, FTL, USP22,
ANGPT1, AASDHPPT, PPME1, RBCK1, RDH11, ULK2, MYNN, EMC2, PATL1, XPR1, DYNC2H1, DR1, PIP4P2, SHOC2, MRPL19, TNFSF4, MYLIP, STIM1, KRCC1, WASF2, FNIP1, AGAP1, TK2, NINJ1, ZRANB1,
ZSCAN26, DPEP2, AMT, MTMR2, IL18R1, QKI, TUBGCP3, TWSG1, SGTB, LIAS, NQO2, RRN3, SLC25A37, SMAD1, PCK2, DLG1, DYSF, MPHOSPH8, SMC6, VSIG2, PABIR1, ATP10D, PLEKHA3, NFE2L2, CAMK2D,
CIAO1, ZKSCAN5, CDC40, NARS1, OPN3, CUL1, TMLHE, SMAD6, TRAPPC10, FBXO17, SLC6A9, ULK1, TSC22D2, EDIL3, CLN8, ACOT13, HSPA4L, CBX6, SEL1L, DTNA, PCGF2, TMX4, TCF12, MIOS, SAP30L,
EXOC6B, PPM1B, DFFA, MRPS10, MAT2B, TSC22D3, SMAD7, STRN, DPH3, DHFR2, MAP3K4, ATXN10, TMEM242, DENND5B, ZBED8L, MLLT3, NIBAN3, LONRF1, RBSN, CCDC59, KIZ, TKT, BTRC, SPSB1, ATF4,
EPAS1, TBCK, PDCD6, TNPO3, SV2A, ZNF655, SAV1, ATAD1, PPP4R3A, SLC25A36, GPX8, KITLG, TMEM167B, DDX17, ZNF746, DPP8, COG5, RAP1GDS1, PRKCE, PALLD, AMMECR1, MED17, SLC16A14, ZNF436, KCTD15,
TYW2, SLC35F6, YIPF1, GSAP, CFAP36, MDC1, ARHGAP5, RNASEH2B, SENP1, MORN4, ZBED11, MAVS, MKRN2, NUTM2D, NABP2, RNF103-CHMP3, GRIA4, CBX7, KLHL2, LRP11, MOSPD1, TUT4, MIDN, SNRK, TMTC1,
PPIL4, LRPPRC, NBPF11, POLR1F, MECP2, ST7L, DIS3L, SEPHS2, NEK1, SIK2, LOC102724428, ZSCAN12, RANBP9, ARRDC1, ETS2, CCDC170, PACC1, DNAL4, ZFR, MRPS35, CARD16, FBXO30, CTNNA1, RCBTB1, BTBD8,
MAPK1, DDX19B, OGA, IARS1, VPS37A, IFT88, CIBAR1, RDH10, ASF1A, GTF2IRD1, TUBE1, JAG1, TADA2B, GSR, LIN54, FYN, MARS1, ARIH1, COX15, TRIM24, ACAP2, BCDIN3D, CTIF, NDUFB5, KCNH1,
MEF2A, SUPT7L, CDH2, GUF1, AFTPH, FOXJ2, KIF13A, HACD2, WWC3, CAMSAP2, FAM89A, SYT15B, CIZ1, SMAD2, NXPE3, RNF216, METTL16, FDX1, LDHB, SLC33A1, MMP1, FOXF1, PPID, EPB41L5, CTDSPL,
ZNF275, IRS1, CASP1, UTP15, PABPC4, PSD3, RNF20, ZNF213, ZFPM2, PRTFDC1, CARS1, TDRD3, NFYB, CTSO, EPC2, NEK9, TNPO1, ID1, SLITRK6, MTERF2, TMEM126A, RTL6, S100PBP, LIN7A, SLC23A1,
ERN1, AKTIP, PUM2, KIF3A, VEZF1, CAPN7, NECTIN3, EHBP1, FBXW11, IFI16, ZFP36L2, PHF8, MAPKAPK2, ZEB2, FXR1, INTS12, DHX33, WWC2, CEACAM19, ZNF664, TASOR2, RP9, PYURF, ZSCAN29, IFT52,
RHEB, ZC3H7B, HNRNPU, UNC5B, LMO7, SLC8A1, SLC1A4, TUSC1, AKIRIN2, MIURF, IFT57, ZNF28, NCKAP1, EFR3A, IMPACT, JMY, MTCL1, CREBBP, UBC, METTL6, ALDH2, PRKG1, HSDL2, ZNF660, KLHL8,
CFAP73, FNBP1, PPP2R5A, BBX, FBXO25, TXNL4B, MXD1, HDAC5, GSE1, STAM2, SEC63, L3MBTL3, ATP7A, ATG16L1, PPP1R3F, ZNF37A, COXFA4, RC3H2, DDIT4, AKAP11, OSGIN2, ZBTB39, NHLRC2, RAD50, MRFAP1,
ZNF333, USP36, RNASEH1, PHC1, ISOC1, PCM1, IMPDH2, CPSF4, LRRCC1, KAT14, HEATR6, ZNF320, SAMD11, TSNAX, PDE12, TXNRD1, GTPBP6, DTD2, ZMAT3, MOCOS, ARK2N, PMS1, ID3, ZNF331, BTBD1,
EIF3E, ASNS, CTBP2, FAM135A, MIF4GD, PTPDC1, RAB3IP, PRKACB, RAPH1, PRELID3B, SPECC1L, ZNF354A, COG8, PSAT1, SAMD5, GLCCI1, FMN2, CAAP1, FBXO10, FAN1, SMAD4, HEBP2, PTPRK, TTC21B, RDX,
HMGB3, BTBD3, ZNF181, RHOBTB2, GABPB2, TRIAP1, ZFAND3, TALDO1, TENM3, CDC42EP1, NUDT4, RBMXL1, DYNLL2, AHRR, SLC7A2, XPO7, YIPF4, HINT3, YTHDF2, MRPS16, TCEA1, VTI1A, ICE2, ZNF25, PYCR2,
ALKBH8, ZNF605, VAPA, HERC3, FOXC1, RHOBTB1, SPG11, ZNF322, EIF5, CDPF1, TRABD2A, AFF4, USP30, BMPR1B, ECI1, LYPD1, NDUFAF4, WDR36, SMCHD1, BCL2, TDRP, SPIN3, CUL3, MTO1, HS3ST3B1,
CACYBP, TMEM267, PTGR1, MBD1, KIAA0232, THUMPD3, COQ2, TSEN15, PRDM11, HDAC4, KLHL4, TXNDC12, KIF26B, CNOT9, SLC7A11, LRRC1, ATN1, SERPINB8, R3HDM2, FTH1, RPF2, OSGIN1, ACSL3

Down-regulated or lower (1057):
AACS ABCA2 ABHD12 ABLIM3 ABTB3 ACADVL ACLY ACP3 ACSF2 ACSL5 ACTA2 ACTG1 ACTG2 ACTR1B ACTR3 ACVRL1 ADAM12 ADAM15 ADAM19 ADAM33 ADAMTS12 ADAMTS2 ADAMTS6 ADAMTSL1 ADAMTSL4
ADD3 ADGRE5 ADM ADPGK AGRN AK4 AKAP12 AKR1B1 ALDH18A1 ALDOC AMPD3 ANGPTL4 ANKRD36 ANKRD37 ANLN ANO7 ANPEP ANXA2 ANXA6 AOX1 APAF1 APLN APP AREG ARFGAP1
ARHGAP22 ARHGAP29 ARHGDIB ARHGEF25 ARHGEF4 ARHGEF40 ARPC1B ARPC2 ARPC3 ARRB1 ARRDC2 ARRDC4 ASIC1 ASL ASPH ASXL1 ATG16L2 ATG2A ATG7 ATP5F1A ATP5MC3 ATP8B3 ATP8B4 AURKA B2M
B4GALNT4 B4GALT1 B4GALT7 BACE2 BCAM BCAR3 BCKDHA BCKDK BDKRB2 BHLHE40 BID BIRC3 BIRC5 BMP1 BMP10 BMP2 BMPER BNIP3 BRIP1 BRK1 BST2 BTN2A2 BTN3A2 BUB1 BUB1B
BZW2 C14orf132 C1QTNF1 C2CD2 C2orf92 C3 C3orf52 C5orf15 CA12 CA9 CABP1 CACNA1A CACNB3 CALM3 CALR CANT1 CAP1 CAPN1 CASP3 CASS4 CASTOR2 CAVIN1 CAVIN4 CBLN3 CCBE1
CCDC3 CCDC9B CCL2 CCL20 CCL8 CCN2 CCN4 CCNB1 CCND1 CCNE1 CCNF CD151 CD276 CD36 CD4 CD59 CD68 CD82 CD83 CD9 CD99 CDA CDC20 CDC25C CDC45
CDCA2 CDCA8 CDCP1 CDH13 CDH4 CDK1 CDK2 CELF2 CEMIP CENPE CENPF CENPT CEP55 CERCAM CFB CFLAR CHD1L CHN1 CHPF2 CHRNA1 CHRNB1 CHST11 CHST2 CITED4 CKAP2L
CLCA2 CLDN11 CLEC1B CLEC3B CLMP CLSTN1 CNIH3 CNN1 CNPY4 CNTNAP1 COL11A1 COL1A1 COL1A2 COL27A1 COL3A1 COL4A1 COL5A1 COL5A3 COL6A1 COL6A2 COL8A1 COLEC12 COLGALT1 COPA COPB2
CORIN CORO2B CORO6 CORO7-PAM16 COXFA4L3 CPA4 CPNE1 CPPED1 CRABP2 CRISPLD2 CSF1 CSF2 CSPG4 CSRNP1 CTNNAL1 CTSB CTSS CUL7 CXADR CXCL10 CXCL2 CXCL3 CXCL5 CXCL8 CYFIP1
CYP2S1 DAG1 DBNDD1 DBNL DCBLD1 DCBLD2 DCUN1D3 DDX41 DEGS1 DENND5A DHDDS DHRS1 DIAPH1 DKK2 DLGAP5 DLL4 DNASE1L1 DNER DNPEP DOCK10 DOCK4 DPF3 DPP4 DRAM1 DSE
DSN1 DTX4 DUSP4 DUSP5 DUSP6 EBI3 ECE1 ECM1 EDN1 EEF1A1 EFEMP2 EFHD2 EGLN3 EGR1 EHD4 EHF ELF3 ELL EMILIN1 EMP1 EMP2 ENC1 ENDOD1 ENO1 ENO2
ENPP1 EPB41L1 EPB41L3 EPHB2 EPSTI1 ERCC2 ERCC6L EREG ERLIN1 ERRFI1 ESM1 ESPL1 ETS1 EVC EXTL1 EXTL3 F11R F2R F2RL1 F3 FAAP100 FAM13A FAM162A FAM168A FAM180A
FAM234B FANCA FANCI FAXDC2 FBLIM1 FBXL2 FBXO2 FBXO41 FCHSD1 FEN1 FGF1 FGF11 FGFR1 FGFR4 FIBCD1 FIBIN FILIP1L FKBP10 FKBP11 FKBP1A FLOT2 FLRT3 FMNL2 FMNL3 FN1
FNDC3B FOXL1 FOXQ1 FRMD4A FRMD6 FSCN1 FUOM FURIN FUT8 G0S2 G6PC3 GABBR2 GABRA2 GALNT11 GALNT18 GALNT2 GALNT5 GALNT6 GAPDH GAS6 GAS7 GBP2 GDF11 GFPT2 GGCX
GINS4 GIPC3 GJA3 GJB2 GLIPR1 GLMN GLMP GLRX GLYAT GM2A GMIP GMNN GNAI2 GNPDA1 GNPTAB GPAT4 GPR176 GPR68 GRAMD1B GRAMD2B GSN GSTO1 GTSE1 GYS1 HACD1
HAS2 HBEGF HELZ2 HERC4 HERC6 HEXB HGSNAT HHIP HIC1 HIF1A HILPDA HJURP HLA-A HLA-B HMGA1 HMGA2 HOOK2 HOXB2 HOXB3 HOXB5 HRNR HSD11B1 HSP90B1 HSPA8 HYI
ICAM1 ICAM5 IDH2 IER3 IFI27 IFI27L2 IFI30 IFI44 IFI44L IFI6 IFIH1 IFIT1 IFIT2 IFIT3 IFITM1 IFITM3 IFNGR2 IGF2BP3 IGFBP2 IGFBP3 IGFBP4 IGFBP5 IKBKE IL1A IL1B
IL1R1 IL24 IL32 IL4I1 IL4R IL6 IL7R ILK INHBA INHBB INMT INPP5D INSIG1 IQGAP3 IRAK2 IRAK3 IRF9 ISG15 ITGA3 ITGA5 ITGA6 ITGA7 ITGB1 ITGB5 ITGBL1
ITPR3 ITPRID2 IVNS1ABP JAG2 JAM2 JPT2 JUN JUP KCNC3 KCNH8 KCNJ15 KCNK6 KCTD4 KDELR1 KDELR2 KDELR3 KDM3A KDM5B KIAA0319L KIAA1191 KIAA1755 KIF18B KIF20A KIF23 KIF3C
KIF4A KIF5A KIFC1 KISS1 KLF10 KLF6 KPNA2 KRT15 KRT19 KRTAP1-5 L1CAM LAMA4 LAMB3 LAMC2 LAP3 LCE2A LCE2B LCE2C LCE2D LDHA LDOC1 LGALS1 LGALS3 LGALS3BP LIF
LIPG LMBR1 LMNB2 LMOD1 LOC112694756 LOX LOXL1 LOXL2 LOXL4 LPCAT1 LPXN LRIG1 LRP10 LRP5 LRRC15 LRRC17 LRRC32 LRRC8A LTBP3 LY6E LYN LYPLA1 MAFB MAFF MAGED1
MAGED4B MAN2B1 MANF MAP2K1 MAP2K3 MAP3K7CL MAPK3 MAPKBP1 MARCHF3 MBTPS1 MCM4 MCM5 MCM7 MEAK7 MEDAG MEGF6 MEOX1 MEST MGAT5 MGLL MICA MICAL1 MICOS13 MKI67 MLEC
MLKL MMP1 MMP10 MMP12 MMP14 MMP24OS MMP3 MMS19 MNMIP1 MOB3A MOK MPP4 MRGPRX3 MRPL17 MRPS6 MSN MT1E MT1X MT2A MT3 MTFP1 MTMR11 MUC1 MVP MX1
MX2 MXD4 MXRA5 MYADM MYCBP2 MYCT1 MYL12A MYL12B MYL6 MYL9 MYO1B MYO1E MYOCD NAB1 NAGLU NAMPT NAT8 NAV1 NAV2 NCAPG NCAPH NCEH1 NDC80 NDRG1 NDRG3
NDST1 NECTIN2 NEDD4L NES NFASC NFATC2IP NFE2L3 NFKB1 NFKB2 NFKBIA NFKBIZ NKX3-1 NLRC5 NLRP10 NME2 NOCT NOG NOX4 NPEPPS NPTX1 NREP NRGN NRK NRP1 NSF
NT5E NTAN1 NTNG2 NTSR1 NUCB1 NUMB NYAP1 NYNRIN OAF OAS1 OAS2 OAS3 OGDH OPTN ORMDL3 OSTC OTUB2 OXTR P3H3 P3H4 P4HA1 P4HA2 P4HB PAG1 PANX1
PAPSS1 PARP1 PARP12 PARP14 PARP9 PAX8 PBXIP1 PCOLCE PCSK7 PDCD1LG2 PDE8B PDGFRL PDIA3 PDIA4 PDIA5 PDIA6 PDLIM1 PDLIM4 PDLIM7 PDPK1 PDPN PEDS1 PFKFB3 PFKFB4 PFKL
PFKP PFN1 PGAM4 PGGHG PGK1 PGM1 PGM2L1 PGM3 PHETA2 PIANP PIEZO1 PIK3IP1 PIM2 PKM PLA2G15 PLA2R1 PLAT PLAU PLAUR PLBD2 PLCXD1 PLEKHG5 PLEKHN1 PLIN3 PLK1
PLOD1 PLOD2 PLP2 PLTP PLXNA3 PLXNB3 PMEL PML PODXL PODXL2 POFUT1 POFUT2 POLD4 POSTN POTEF POU2F2 PPFIA4 PPIB PPIC PPIF PPP1R13L PPP1R14A PPP1R3C PPP2R5B PPP3CA
PPY PRC1 PRDX4 PRKG2 PROC PROCR PRPF38B PRPS2 PRR11 PRR5L PRSS35 PSD4 PSG2 PSG4 PSG5 PSG8 PSG9 PSMD2 PSRC1 PTCHD4 PTGES PTGIR PTGS1 PTGS2 PTMA
PTPRE PTPRF PTTG1 PTX3 PXDN PYCR3 PYGL QPCT QPRT RAB13 RAB1B RAB3D RAB6B RABAC1 RABGGTA RAC2 RACGAP1 RAI1 RALB RAP1GAP2 RASGRP3 RBM3 RCN3 REC8 RECK
RECQL4 REEP2 RELB RELT RFC2 RFX5 RGMB RGS10 RGS16 RGS19 RGS4 RGS5 RHBDF2 RHOA RHOB RHOJ RIGI RNASEH2A RNF5 ROBO4 RPL22L1 RPL27 RPN1 RPS15A RRAD
RRAGA RRAS RRM2 RSU1 RTL8C RTN2 S100A4 S100A9 SAA2 SACK1D SAMD9 SAMHD1 SARAF SCARA3 SCD5 SCG2 SCO2 SCUBE3 SDC4 SDF2L1 SEC14L2 SEC23A SEC24A SEC24D SEC31A
SELENBP1 SELENOW SEMA3A SEMA3C SEMA4B SEMA4F SEMA6D SEMA7A SEPSECS SERPINB2 SERPINB4 SERPINB7 SERPINE1 SERPINE2 SERPINF1 SERPING1 SFRP1 SFXN3 SGK1 SGSM3 SH3BGRL3 SH3RF2 SH3TC2 SHANK1 SHCBP1
SHFL SHROOM2 SIDT2 SIL1 SIPA1 SLC11A2 SLC15A4 SLC16A3 SLC17A5 SLC17A9 SLC18B1 SLC1A1 SLC20A1 SLC22A17 SLC22A23 SLC22A4 SLC25A6 SLC29A1 SLC2A1 SLC2A6 SLC33A2 SLC35E3 SLC35F3 SLC37A2 SLC37A3
SLC38A5 SLC39A13 SLC39A14 SLC43A3 SLC5A3 SLC6A15 SLC6A6 SMAD3 SMAGP SMIM29 SMIM3 SMTN SMURF2 SNCAIP SNCG SOCS1 SOD2 SORCS2 SOX9 SP100 SP140 SPAG5 SPARC SPATA13 SPATS2
SPOCD1 SPON2 SPTLC2 SQLE SRD5A3 SREBF2 SRPK1 SRPX SRPX2 SRSF2 SSR2 SSR3 ST6GALNAC4 STAG3 STAT1 STBD1 STC1 STEAP1 STING1 STK10 STK25 STMN1 STMN3 STX12 STX1B
STXBP2 SUFU SUGCT SUGP2 SUN1 SURF4 SUSD2 SYT7 SYTL2 TAC3 TAC4 TACSTD2 TAGLN TAGLN2 TAGLN3 TAPBP TCAF2 TCIM TCIRG1 TDP1 TFDP1 TFPI2 TGFB1I1 TGFBI TGFBR2
TGFBR3 TGM2 TGOLN2 THBS1 THY1 TIAM1 TIMP2 TIMP3 TK1 TLCD3A TMED3 TMED9 TMEM106A TMEM131L TMEM132A TMEM132B TMEM158 TMEM165 TMEM171 TMEM179B TMEM184B TMEM200A TMEM214 TMEM25 TMEM255B
TMEM35A TMEM44 TMEM51 TMEM94 TMSB4X TNFAIP2 TNFAIP3 TNFAIP6 TNFRSF11B TNFRSF1B TNFSF15 TNIP1 TNNC1 TNS1 TOP2A TOR1B TP53I11 TPBG TPI1 TPM3 TPST2 TPX2 TRAF5 TREM1 TRIB1
TRIM14 TRIM36 TRIM55 TRIOBP TRIP13 TROAP TRPM4 TRPV2 TSPAN13 TSPAN14 TSPAN31 TSPAN9 TUBA1A TUBA1B TUBB3 TUBB6 TXNDC15 TXNDC17 TXNDC5 TXNIP UACA UBE2C USP18 UXS1 VASP
VAT1L VCP VDAC1 VEGFC VEPH1 VEZT VIM VKORC1 VMP1 VNN1 WDR41 WDR54 WLS WNK4 WNT16 WNT5B WSB1 WWC1 XAF1 XDH XIRP1 XPNPEP1 XYLT2 YIF1B YIPF2
YPEL3 ZC3H12A ZDHHC9 ZMIZ2 ZMYND8 ZNF207 ZNF395
